Gene set: CPC009 MCF7 24H-BRD-K14939371-10.0
Species: Homo sapiens
Database: Enrichr library LINCS L1000 Chem Pert
Set type: genes differentially expressed after treatment with a drug or compound
Resource: https://clue.io/

Up-regulated or higher (90):
- ACSBG1 (acyl-CoA synthetase bubblegum family member 1)
- ADAM17 (ADAM metallopeptidase domain 17)
- AHCYL2 (adenosylhomocysteinase like 2)
- ALG12 (ALG12 alpha-1,6-mannosyltransferase)
- ANKRA2 (ankyrin repeat family A member 2)
- APEH (acylaminoacyl-peptide hydrolase)
- ARHGAP25 (Rho GTPase activating protein 25)
- ARHGAP26 (Rho GTPase activating protein 26)
- ATG3 (autophagy related 3)
- ATP2B1 (ATPase plasma membrane Ca2+ transporting 1)
- ATP6V0C (ATPase H+ transporting V0 subunit c)
- AURKA (aurora kinase A)
- AVEN (apoptosis and caspase activation inhibitor)
- BBS4 (Bardet-Biedl syndrome 4)
- BCL7C (BAF chromatin remodeling complex subunit BCL7C)
- BCLAF1 (BCL2 associated transcription factor 1)
- BLOC1S1 (biogenesis of lysosomal organelles complex 1 subunit 1)
- C1orf116 (chromosome 1 open reading frame 116)
- CACNB1 (calcium voltage-gated channel auxiliary subunit beta 1)
- CAPN10 (calpain 10)
- CASP1 (caspase 1)
- CCND2 (cyclin D2)
- CDK17 (cyclin dependent kinase 17)
- CEP104 (centrosomal protein 104)
- CETN3 (centrin 3)
- CNPY3 (canopy FGF signaling regulator 3)
- COPZ1 (coat protein complex I subunit zeta 1)
- CORO1A (coronin 1A)
- CROCCP3 (CROCC pseudogene 3)
- CTBP2 (C-terminal binding protein 2)
- DHRS2 (dehydrogenase/reductase 2)
- DNAJC22 (DnaJ heat shock protein family (Hsp40) member C22)
- DNAL4 (dynein axonemal light chain 4)
- DPT (dermatopontin)
- DTL (denticleless E3 ubiquitin protein ligase adapter)
- DYRK1B (dual specificity tyrosine phosphorylation regulated kinase 1B)
- DYRK2 (dual specificity tyrosine phosphorylation regulated kinase 2)
- EBP (EBP cholestenol delta-isomerase)
- EDA2R (ectodysplasin A2 receptor)
- EEF1D (eukaryotic translation elongation factor 1 delta)
- EFCAB11 (EF-hand calcium binding domain 11)
- EI24 (EI24 autophagy associated transmembrane protein)
- EIF1AX (eukaryotic translation initiation factor 1A X-linked)
- EIF2B3 (eukaryotic translation initiation factor 2B subunit gamma)
- EPAS1 (endothelial PAS domain protein 1)
- FBXL6 (F-box and leucine rich repeat protein 6)
- FERMT2 (FERM domain containing kindlin 2)
- H2BC4 (H2B clustered histone 4)
- HESX1 (HESX homeobox 1)
- HHEX (hematopoietically expressed homeobox)
- IDH2 (isocitrate dehydrogenase (NADP(+)) 2)
- IFT74 (intraflagellar transport 74)
- INKA2 (inka box actin regulator 2)
- ITGB2 (integrin subunit beta 2)
- KIAA0509
- KRT5 (keratin 5)
- LHX1 (LIM homeobox 1)
- LMO4 (LIM domain only 4)
- MYC (MYC proto-oncogene, bHLH transcription factor)
- NOP14-AS1 (NOP14 antisense RNA 1)
- NOX1 (NADPH oxidase 1)
- NR0B1 (nuclear receptor subfamily 0 group B member 1)
- NR0B2 (nuclear receptor subfamily 0 group B member 2)
- NRF1 (nuclear respiratory factor 1)
- ODR4 (odr-4 GPCR localization factor homolog)
- OLFML2B (olfactomedin like 2B)
- P4HA2 (prolyl 4-hydroxylase subunit alpha 2)
- PEA15 (proliferation and apoptosis adaptor protein 15)
- PNP (purine nucleoside phosphorylase)
- PON1 (paraoxonase 1)
- PTK2B (protein tyrosine kinase 2 beta)
- PUM2 (pumilio RNA binding family member 2)
- PWP1 (PWP1 homolog, endonuclein)
- RAD50 (RAD50 double strand break repair protein)
- RGS5 (regulator of G protein signaling 5)
- SH3BP5 (SH3 domain binding protein 5)
- SNAP25 (synaptosome associated protein 25)
- SNTB2 (syntrophin beta 2)
- SPR (sepiapterin reductase)
- SYNGR3 (synaptogyrin 3)
- SZRD1 (SUZ RNA binding domain containing 1)
- TMED10 (transmembrane p24 trafficking protein 10)
- TMEM132A (transmembrane protein 132A)
- TMEM161A (transmembrane protein 161A)
- UBQLN2 (ubiquilin 2)
- WNT7A (Wnt family member 7A)
- WSB1 (WD repeat and SOCS box containing 1)
- WSB2 (WD repeat and SOCS box containing 2)
- ZDHHC11 (zDHHC palmitoyltransferase 11)
- ZNF443 (zinc finger protein 443)

Down-regulated or lower (67):
- LSR (lipolysis stimulated lipoprotein receptor)
- AFF1 (ALF transcription elongation factor 1)
- EEF1D (eukaryotic translation elongation factor 1 delta)
- ATP6V0C (ATPase H+ transporting V0 subunit c)
- CDKN1A (cyclin dependent kinase inhibitor 1A)
- GRIN1 (glutamate ionotropic receptor NMDA type subunit 1)
- CALCRL (calcitonin receptor like receptor)
- GPR161 (G protein-coupled receptor 161)
- APOOL (apolipoprotein O like)
- CENPN (centromere protein N)
- CA14 (carbonic anhydrase 14)
- ADAM5 (ADAM metallopeptidase domain 5 (pseudogene))
- ZC2HC1C (zinc finger C2HC-type containing 1C)
- ERG (ETS transcription factor ERG)
- GABRG2 (gamma-aminobutyric acid type A receptor subunit gamma2)
- CMKLR1 (chemerin chemokine-like receptor 1)
- AKAP13 (A-kinase anchoring protein 13)
- FOLH1 (folate hydrolase 1)
- MYL9 (myosin light chain 9)
- GRTP1 (growth hormone regulated TBC protein 1)
- ZNF468 (zinc finger protein 468)
- ABCC5 (ATP binding cassette subfamily C member 5)
- CCDC81 (coiled-coil domain containing 81)
- STUB1 (STIP1 homology and U-box containing protein 1)
- SATB1 (SATB homeobox 1)
- GPX7 (glutathione peroxidase 7)
- MNAT1 (MNAT1 component of CDK activating kinase)
- CISD1 (CDGSH iron sulfur domain 1)
- ZNF132 (zinc finger protein 132)
- WIPF2 (WAS/WASL interacting protein family member 2)
- CES3 (carboxylesterase 3)
- PIP4K2B (phosphatidylinositol-5-phosphate 4-kinase type 2 beta)
- ATXN7L1 (ataxin 7 like 1)
- ATP6V1D (ATPase H+ transporting V1 subunit D)
- LAGE3 (L antigen family member 3)
- CAPZB (capping actin protein of muscle Z-line subunit beta)
- TG (thyroglobulin)
- CYLC1 (cylicin 1)
- ASS1 (argininosuccinate synthase 1)
- AUP1 (AUP1 lipid droplet regulating VLDL assembly factor)
- TOPBP1 (DNA topoisomerase II binding protein 1)
- ARL1 (ARF like GTPase 1)
- EPHA3 (EPH receptor A3)
- BBS9 (Bardet-Biedl syndrome 9)
- NUBP2 (NUBP iron-sulfur cluster assembly factor 2, cytosolic)
- NRG1 (neuregulin 1)
- DUSP3 (dual specificity phosphatase 3)
- DNAJA2 (DnaJ heat shock protein family (Hsp40) member A2)
- KIF14 (kinesin family member 14)
- TSPAN3 (tetraspanin 3)
- CCL5 (C-C motif chemokine ligand 5)
- LZTS1 (leucine zipper tumor suppressor 1)
- LDHC (lactate dehydrogenase C)
- PCLAF (PCNA clamp associated factor)
- ARTN (artemin)
- BTN2A1 (butyrophilin subfamily 2 member A1)
- CHTOP (chromatin target of PRMT1)
- MTCL1 (microtubule crosslinking factor 1)
- ANKRD12 (ankyrin repeat domain 12)
- CDH9 (cadherin 9)
- TRAPPC6A (trafficking protein particle complex subunit 6A)
- GPATCH1 (G-patch domain containing 1)
- ATP2A3 (ATPase sarcoplasmic/endoplasmic reticulum Ca2+ transporting 3)
- EHMT1 (euchromatic histone lysine methyltransferase 1)
- BTBD3 (BTB domain containing 3)
- NHLRC2 (NHL repeat containing 2)
- CYP1A1 (cytochrome P450 family 1 subfamily A member 1)
